Set: CPC006 VCAP 6H-pj 34 hydrochloride-10.0
Species: Homo sapiens
Database: Enrichr library LINCS L1000 Chem Pert
Set type: genes differentially expressed after treatment with a drug or compound
Resource: https://clue.io/

Up-regulated or higher (61):
- AASS (aminoadipate-semialdehyde synthase)
- ABCC5 (ATP binding cassette subfamily C member 5)
- ABI2 (abl interactor 2)
- ADAP1 (ArfGAP with dual PH domains 1)
- AFG3L2 (AFG3 like matrix AAA peptidase subunit 2)
- ALDH7A1 (aldehyde dehydrogenase 7 family member A1)
- ALOX5AP (arachidonate 5-lipoxygenase activating protein)
- ATRAID (all-trans retinoic acid induced differentiation factor)
- BMP3 (bone morphogenetic protein 3)
- CEP76 (centrosomal protein 76)
- CFAP68 (cilia and flagella associated protein 68)
- CHRM3 (cholinergic receptor muscarinic 3)
- CNPY3 (canopy FGF signaling regulator 3)
- COCH (cochlin)
- COMMD8 (COMM domain containing 8)
- COPS7B (COP9 signalosome subunit 7B)
- COPS8 (COP9 signalosome subunit 8)
- CPD (carboxypeptidase D)
- CUL4B (cullin 4B)
- CXCR4 (C-X-C motif chemokine receptor 4)
- CYP39A1 (cytochrome P450 family 39 subfamily A member 1)
- DNMT1 (DNA methyltransferase 1)
- DYNLT3 (dynein light chain Tctex-type 3)
- FOXC2 (forkhead box C2)
- FSHB (follicle stimulating hormone subunit beta)
- HYAL4 (hyaluronidase 4)
- IGHM (immunoglobulin heavy constant mu)
- IGHMBP2 (immunoglobulin mu DNA binding protein 2)
- IL12A (interleukin 12A)
- IL16 (interleukin 16)
- ITPR1 (inositol 1,4,5-trisphosphate receptor type 1)
- KCND3 (potassium voltage-gated channel subfamily D member 3)
- KCNK1 (potassium two pore domain channel subfamily K member 1)
- KCNK15 (potassium two pore domain channel subfamily K member 15)
- LOC145678
- MACF1 (microtubule actin crosslinking factor 1)
- MYO1F (myosin IF)
- NRF1 (nuclear respiratory factor 1)
- NUDT21 (nudix hydrolase 21)
- PLCE1 (phospholipase C epsilon 1)
- POU3F2 (POU class 3 homeobox 2)
- PTPN21 (protein tyrosine phosphatase non-receptor type 21)
- PTPRF (protein tyrosine phosphatase receptor type F)
- PWP1 (PWP1 homolog, endonuclein)
- RBKS (ribokinase)
- RPAIN (RPA interacting protein)
- SFRP1 (secreted frizzled related protein 1)
- SMYD3 (SET and MYND domain containing 3)
- SULT1E1 (sulfotransferase family 1E member 1)
- TANK (TRAF family member associated NFKB activator)
- TAX1BP1 (Tax1 binding protein 1)
- TBC1D1 (TBC1 domain family member 1)
- TBPL1 (TATA-box binding protein like 1)
- TDRD3 (tudor domain containing 3)
- THAP12 (THAP domain containing 12)
- WASHC3 (WASH complex subunit 3)
- YME1L1 (YME1 like 1 ATPase)
- ZWILCH (zwilch kinetochore protein)
- ZWINT (ZW10 interacting kinetochore protein)
- ZXDB (zinc finger X-linked duplicated B)
- ZXDC (ZXD family zinc finger C)

Down-regulated or lower (71):
ARIH1, ITGA2B, GNAS, ZNF839, ZNRF4, XPO7, CD6, C1orf35, NAXD, AKT3, BMP10, DENR, CDH2, CGREF1, ATF4, CYP51A1, HLF, ALDH3B1, CACYBP, NQO2, RETREG2, FGFR2, CAPRIN2, HLTF, GMNN,
ZNF93, ZRSR2, AKR1C1, DPT, TACC2, IFI44L, GDI2, CEP97, TRAPPC6A, NALF2, TP53BP1, NTRK2, ARHGAP28, CASP10, BCAT1, CYP2A6, NMT1, DNAH3, EPOR, BLOC1S1, TOP2A, GPR161, SLC14A2, CPSF7, CTNND1,
CPNE6, BLCAP, DMWD, OLFML2B, HLA-DRA, RAB11B, CELA2B, COPB2, FXR1, CALY, ATXN7L1, ZYX, CLDN15, CA12, ACSBG1, CPN2, CLEC4M, AFF1, CDK2, APBA1, CD84
